# CPC012 A375 6H-BRD-K32896438-10.0

Organism: Homo sapiens
Source: Enrichr library LINCS L1000 Chem Pert
Set type: genes differentially expressed after treatment with a drug or compound
Resource: https://clue.io/

Up-regulated or higher (117):
ABCC2, ABR, ADAM11, ADCY2, ADH5, AGER, AKAP9, ALG8, AP2S1, APOE, APOOL, ARHGAP35, ARHGEF6, ARID4B, ARID5B, ARSD, ASPN, ASRGL1, ATP1A1, ATP5F1C, ATP5F1D, AURKA, BCL2L14, BSPRY, BTF3P11,
C2CD5, C5, C6orf62, CACNG4, CACNG5, CARMIL1, CAV1, CBLL1, CCDC59, CCL25, CCND1, CCND2, CD80, CDH3, CDKN1C, CEP104, CHAF1B, CLDN7, COL8A2, CPA4, CTF1, DGCR11, DHRS7, DICER1, DMP1,
DNAH9, DOCK9, EDNRB, EHD2, EI24, ELF5, EMC7, EPOR, ERLIN1, EZH2, FAM149B1, FAM153A, FBXL12, FGA, FOXC2, GLP2R, GPI, GPR22, GRID2, H2BC4, HCG4B, HDGFL3, HEMK1, HGD, HLA-DOA,
HLF, HLTF, HNF4G, HNRNPM, HOMER2, HSD17B11, HSP90B1, HYMAI, IGHM, KIAA0753, KIF5C, LAMA4, LAP3, LOXL3, MNAT1, NREP, ODR4, OGFRL1, P4HA2, PCDH7, PHGDH, PHKB, PLXDC1, PLXNA1, POLG2,
PTK2B, RERE, SHB, SIRT3, SLC27A3, SMNDC1, SOX11, STK38, SYK, TCERG1, TM4SF1, UBE2C, UBQLN2, XBP1, ZC3H7B, ZNF148, ZNF586

Down-regulated or lower (59):
- ABCC6 (ATP binding cassette subfamily C member 6)
- ABCF2 (ATP binding cassette subfamily F member 2)
- ADAMTS2 (ADAM metallopeptidase with thrombospondin type 1 motif 2)
- ADCK2 (aarF domain containing kinase 2)
- ANK2 (ankyrin 2)
- ANO10 (anoctamin 10)
- APC2 (APC regulator of Wnt signaling pathway 2)
- APIP (APAF1 interacting protein)
- ARF6 (ARF GTPase 6)
- CADM4 (cell adhesion molecule 4)
- CCZ1 (CCZ1 vacuolar protein trafficking and biogenesis associated)
- CDKN2A (cyclin dependent kinase inhibitor 2A)
- CHEK2 (checkpoint kinase 2)
- CHIC2 (cysteine rich hydrophobic domain 2)
- CHN2 (chimerin 2)
- CNOT4 (CCR4-NOT transcription complex subunit 4)
- COLGALT2 (collagen beta(1-O)galactosyltransferase 2)
- COPB2 (coat protein complex I subunit beta 2)
- COX7C (cytochrome c oxidase subunit 7C)
- CPA2 (carboxypeptidase A2)
- DSP (desmoplakin)
- DUSP7 (dual specificity phosphatase 7)
- EGFR (epidermal growth factor receptor)
- ELK4 (ETS transcription factor ELK4)
- EZR (ezrin)
- FAM182B (family with sequence similarity 182 member B)
- FAM222B (family with sequence similarity 222 member B)
- FCER1G (Fc epsilon receptor Ig)
- FH (fumarate hydratase)
- FOXN2 (forkhead box N2)
- GNPAT (glyceronephosphate O-acyltransferase)
- GP2 (glycoprotein 2)
- GUCY1B1 (guanylate cyclase 1 soluble subunit beta 1)
- GUCY1B2 (guanylate cyclase 1 soluble subunit beta 2 (pseudogene))
- HLA-DMA (major histocompatibility complex, class II, DM alpha)
- HLA-DOA (major histocompatibility complex, class II, DO alpha)
- HMGN5 (high mobility group nucleosome binding domain 5)
- KLHL20 (kelch like family member 20)
- LINC01565 (long independently transcribed non-coding RNA 1565)
- LOC145678
- MSH6 (mutS homolog 6)
- NGRN (neugrin, neurite outgrowth associated)
- NRF1 (nuclear respiratory factor 1)
- NRIP3 (nuclear receptor interacting protein 3)
- NRXN2 (neurexin 2)
- NTRK2 (neurotrophic receptor tyrosine kinase 2)
- PPIE (peptidylprolyl isomerase E)
- TBC1D9 (TBC1 domain family member 9)
- YRDC (yrdC N6-threonylcarbamoyltransferase domain containing)
- ZNF783 (zinc finger protein 783)
- ZNF787 (zinc finger protein 787)
- ZNF79 (zinc finger protein 79)
- ZNHIT2 (zinc finger HIT-type containing 2)
- ZNHIT3 (zinc finger HIT-type containing 3)
- ZNHIT6 (zinc finger HIT-type containing 6)
- ZSCAN12 (zinc finger and SCAN domain containing 12)
- ZSCAN16 (zinc finger and SCAN domain containing 16)
- ZYX (zyxin)
- ZZEF1 (zinc finger ZZ-type and EF-hand domain containing 1)
